Set: HSD11B2
Species: Homo sapiens
Database: Harmonizome dataset LINCS L1000 CMAP CRISPR Knockout Consensus Signatures
Description: hydroxysteroid (11-beta) dehydrogenase 2. There are at least two isozymes of the corticosteroid 11-beta-dehydrogenase, a microsomal enzyme complex responsible for the interconversion of cortisol and cortisone. The type I isozyme has both 11-beta-dehydrogenase (cortisol to cortisone) and 11-oxoreductase (cortisone to cortisol) activities. The type II isozyme, encoded by this gene, has only 11-beta-dehydrogenase activity. In aldosterone-selective epithelial tissues such as the kidney, the type II isozyme catalyzes the glucocorticoid cortisol to the inactive metabolite cortisone, thus preventing illicit activation of the mineralocorticoid receptor. In tissues that do not express the mineralocorticoid receptor, such as the placenta and testis, it protects cells from the growth-inhibiting and/or pro-apoptotic effects of cortisol, particularly during embryonic development. Mutations in this gene cause the syndrome of apparent mineralocorticoid excess and hypertension. [provided by RefSeq, Feb 2010] (NCBI Entrez Gene Database, 3291)
Link: https://ncbi.nlm.nih.gov/gene/3291
Set type: gene perturbation
Association: gene-gene associations by differential expression of gene A following perturbation of gene B
Measurement: gene expression by L1000 assay

Increased expression (250):
TUBB2A, MT1X, CXCL13, IFI6, HSPA1A, BIRC3, MT1E, HMGCS1, LTF, CA2, LYZ, CCL19, MT1G, G0S2, MT1H, AREG, CSTA, NFKBIE, ASPN, MT1HL1, MT1F, MT2A, AGT, SERPINB5, KRT23,
IFI27, RNF128, CXCL12, CDKN1A, PHLDA1, SPRR1B, MIR22HG, S100A7, FN1, JAG1, TOB1, ARG1, BTG1, AVPI1, GABARAPL1, FABP5, FXYD2, S100P, EIF5A, ISG15, ITGAV, C1S, CST7, KRT5, STK39,
PCNA, LSM5, DHDDS, CCL21, SUPV3L1, SNAP25, GAL, KCNJ16, PLEKHA5, DSE, IRF7, PON2, F3, SLC31A2, CRYAB, STAT1, SLC38A1, ADIRF, MKNK2, AZGP1, S100A8, RARRES2, MICAL2, COQ8A, TACSTD2,
NAMPT, SCGB2A2, TRIM22, CXCL9, KRT14, SPRR1A, PERP, DEFB1, FABP4, ISG20, SGK1, MPC1, LY75, CAMK2N1, BIK, HAL, DERA, XPNPEP1, SLC4A1, SOX9, AHSP, HBD, QPCT, HTATIP2, DNAJA3,
PLOD2, LYPD3, MS4A1, TUBA4A, SPRR2B, HIGD1A, KRT6B, NTRK2, PIP, CXCL10, PKP1, THBS2, MPO, FGA, H2AC6, CLDN10, CCN3, S100A2, SDC4, SAT1, IFI44L, MX1, CKS2, CD9, IL17RB,
SCGB1D2, TRIM8, RRAGC, TUFT1, INHBA, RWDD1, IL32, ASPH, LXN, TM4SF1, CALML5, PIP4K2C, CCNC, LGALS3, ASNS, LORICRIN, RND3, MMP9, TFRC, SELENOP, CHGB, CALML3, WSB2, SPOCK1, CXCL8,
SERPINI1, SGCE, GOLT1B, MAOB, TFDP2, CHAC1, SERPING1, PLIN2, CHFR, GPR137B, GPNMB, SLC2A1, PPIF, RFC5, BBX, LTB, DDIT4, RAB29, SLC30A1, GALNT3, LCK, TESC, TLCD3A, FOXC1, GDF15,
ANXA1, COL5A2, DMTF1, HSPB8, HSD17B2, MAP4K4, DDIT3, SDCBP, SERPINF1, MUC5AC, CDH1, PPP1R16B, VAMP1, TAP1, PMAIP1, SH3BGRL, LIMA1, KRT19, CFB, EPB41L4B, ZBTB16, FGB, MITF, VCAM1, ALAS2,
P2RX5, SERPINB1, ZCCHC2, KLF11, DNAJB9, ZMYM2, ASB13, SOBP, TXNDC9, SIRT3, ID1, TGFBI, CLU, S100A14, GREM1, NUP58, AQP1, CST6, RASGRP3, AKR1C2, PRSS3, GADD45A, SMURF2, KLF10, ARHGEF40,
H1-0, ACKR1, SLC7A5, PDCD10, EIF5B, SMCO4, KLHL21, UGT2B28, TNFAIP3, CD79A, MAF, UCHL1, SERPINB9, VTCN1, COL11A1, ALB, CTSH, TNFAIP6, IFIT1, BIRC2, FGG, SH3YL1, SDC1, SPIB, TUBB2B

Decreased expression (248):
CASP10, DPYD, STK10, LAPTM4B, ITGA4, LGALS13, IGFBP2, CLCA1, KIF20A, COLEC12, NDNF, LGR5, DACH1, CD320, MSLN, TSEN2, FCGBP, DEFA5, ADI1, PLAT, CDC42EP3, AP1S2, LYPD1, NLGN4X, REG3A,
OXTR, KCTD12, PODXL, FOLR1, PDZD2, DAPK1, FBP1, SLC5A6, MS4A4A, MEF2C, ALDH3A2, TBX2, LPCAT1, CD300A, TMSB15A, RB1, MECOM, PRR7, UNC13B, ADORA2B, ST6GALNAC5, DEFA6, RNPS1, SOX17, CLIC5,
TBXAS1, CNR1, MUC16, MS4A6A, IL13RA2, ALDH1A2, MPPED2, PAK1, CCR2, SLC35E2B, SMC1A, MYO5C, CFI, CD14, FCGR2A, SLIT2, NRGN, ESR1, BASP1, TRIP13, PDGFRA, RARRES1, NKX2-1, CD1D, CENPE,
BCAT1, TCIM, VSIG4, UGT2B17, SLC34A2, SPRY1, EFNB2, LMNB2, MUC4, SLCO1B3, PBX1, TPM4, PTGER2, EMX2, PMM2, GUSBP3, ADGRF5, CEP55, MAP2K6, ASF1B, SI, SLC39A8, TRIB2, CPVL, GPM6A,
SAMHD1, APOC1, SERPINB6, NQO1, MDK, FLI1, GPD1L, CRABP2, CLGN, LTA4H, MFHAS1, MBOAT7, ANXA6, NEFH, FAR2, PBX3, GPR88, EMP3, GATA6, ATP10B, AKR7A2, TMPRSS2, DLGAP5, MAGEA3, AGAP1,
AGR2, CCR1, TCF21, CXADR, ELOVL5, KANK2, TLN1, AMPD1, FXYD5, SLC25A6, F2R, HIGD2A, OGDH, SLC39A4, MOXD1, SPC25, RNASE1, ENC1, PLCB1, ADCY9, GOLPH3, BST2, SLC47A1, TMC5, TNNC1,
SUB1, KLF3-AS1, TDO2, TMEM158, REEP1, GDE1, KIF15, WT1, DZIP1, IMPDH2, HLA-DPA1, TRIM44, CDH11, KIF23, IFITM2, GREB1, XIC, PTGIS, TMOD1, SLC2A5, ODAM, EMP2, BICD1, CD34, FASN,
CTSS, ARRB2, CHODL, CYP7A1, SOX13, GUCY1B1, IQGAP2, MCTP1, ABCG2, SLC12A7, HS3ST3A1, CD302, KIF4A, SSBP3, RERE, DHCR24, MYH11, LAMA4, AKR1B1, TTC28, WFDC2, OLFM4, MANEA, TMOD3, CAPZB,
SPINK4, SDC2, CDC42EP4, SMAD6, GTSE1, ADAMTS3, NUCB1, ARHGEF3, TMEM106C, PPP2R2B, TSPAN12, FCGRT, VPS28, NELL1, COL4A6, ANGPT2, CCNA2, KCNJ2, PGC, SRSF1, PRKCA, CHST1, LDLRAD4, FABP1, COQ2,
TMPRSS4, TM4SF20, PLA2G2A, H2AZ2, TRIM28, NID1, PRMT1, ALG8, PITX2, NME4, ABCB6, ITGB3, ALDH3B2, PAGE4, ICAM2, CAPNS1, PRPF8, MSRB1, NES, YARS1, L1TD1, RBM23, AUTS2
